Gene list: Lumateperone (tosylate)_LoVo
Species: Homo sapiens
Database: Harmonizome dataset Tahoe Therapeutics Tahoe 100M Perturbation Atlas
Description: Lumateperone (tosylate) perturbation in LoVo cell line (Tahoe Therapeutics)
Set type: drug perturbation
Association: gene-drug perturbation associations by differential expression of gene following drug perturbation
Measurement: gene expression by RNA-seq

Increased expression (100):
- FAT1 (FAT atypical cadherin 1)
- POTEF (POTE ankyrin domain family member F)
- RPS12 (ribosomal protein S12)
- SLCO1B3 (solute carrier organic anion transporter family member 1B3)
- PCBP2 (poly(rC) binding protein 2)
- MYO1E (myosin IE)
- RPL3 (ribosomal protein L3)
- PRELID2 (PRELI domain containing 2)
- EEF2 (eukaryotic translation elongation factor 2)
- ARIH1 (ariadne RBR E3 ubiquitin protein ligase 1)
- HNRNPA1 (heterogeneous nuclear ribonucleoprotein A1)
- SLCO1B3-SLCO1B7 (SLCO1B3-SLCO1B7 readthrough)
- ASPH (aspartate beta-hydroxylase)
- LDHA (lactate dehydrogenase A)
- PPP3CA (protein phosphatase 3 catalytic subunit alpha)
- MYOF (myoferlin)
- CEMIP (cell migration inducing hyaluronidase 1)
- FTH1 (ferritin heavy chain 1)
- ENO1 (enolase 1)
- SLC12A2 (solute carrier family 12 member 2)
- HSP90AB1 (heat shock protein 90 alpha family class B member 1)
- MT2A (metallothionein 2A)
- NPM1 (nucleophosmin 1)
- PPFIBP1 (PPFIB scaffold protein 1)
- MLEC (malectin)
- ERRFI1 (ERBB receptor feedback inhibitor 1)
- CLDN4 (claudin 4)
- UGT1A6 (UDP glucuronosyltransferase family 1 member A6)
- CCNYL1 (cyclin Y like 1)
- TRIM2 (tripartite motif containing 2)
- CDH17 (cadherin 17)
- PABPC1 (poly(A) binding protein cytoplasmic 1)
- ATP2B1 (ATPase plasma membrane Ca2+ transporting 1)
- RIMKLB (ribosomal modification protein rimK like family member B)
- INTS6 (integrator complex subunit 6)
- AREG (amphiregulin)
- RFX3 (regulatory factor X3)
- CATSPERB (catsper channel auxiliary subunit beta)
- TNFRSF21 (TNF receptor superfamily member 21)
- PAG1 (phosphoprotein membrane anchor with glycosphingolipid microdomains 1)
- SFPQ (splicing factor proline and glutamine rich)
- PGK1 (phosphoglycerate kinase 1)
- TBC1D8 (TBC1 domain family member 8)
- RPL23 (ribosomal protein L23)
- CRIM1 (cysteine rich transmembrane BMP regulator 1)
- MBNL1 (muscleblind like splicing regulator 1)
- MYH9 (myosin heavy chain 9)
- RPS3 (ribosomal protein S3)
- TOP2A (DNA topoisomerase II alpha)
- PTPRG (protein tyrosine phosphatase receptor type G)
- ENO2 (enolase 2)
- CENPF (centromere protein F)
- SPINK13 (serine peptidase inhibitor Kazal type 13)
- RPL21 (ribosomal protein L21)
- VPS13C (vacuolar protein sorting 13 homolog C)
- SERPINE2 (serpin family E member 2)
- ST6GAL2 (ST6 beta-galactoside alpha-2,6-sialyltransferase 2)
- UACA (uveal autoantigen with coiled-coil domains and ankyrin repeats)
- LOC105378220
- TMBIM6 (transmembrane BAX inhibitor motif containing 6)
- RNF145 (ring finger protein 145)
- AUTS2 (activator of transcription and developmental regulator AUTS2)
- ITPR2 (inositol 1,4,5-trisphosphate receptor type 2)
- DUSP4 (dual specificity phosphatase 4)
- ARHGAP26 (Rho GTPase activating protein 26)
- NRDC (nardilysin convertase)
- NR4A3 (nuclear receptor subfamily 4 group A member 3)
- RACK1 (receptor for activated C kinase 1)
- RPS18 (ribosomal protein S18)
- MCL1 (MCL1 apoptosis regulator, BCL2 family member)
- ZSWIM6 (zinc finger SWIM-type containing 6)
- CSTPP1 (centriolar satellite-associated tubulin polyglutamylase complex regulator 1)
- KIZ (kizuna centrosomal protein)
- SEMA3C (semaphorin 3C)
- AKAP13 (A-kinase anchoring protein 13)
- HNRNPDL (heterogeneous nuclear ribonucleoprotein D like)
- GLS2 (glutaminase 2)
- PHLPP1 (PH domain and leucine rich repeat protein phosphatase 1)
- PTEN (phosphatase and tensin homolog)
- ZBTB20 (zinc finger and BTB domain containing 20)
- CREB3L2 (cAMP responsive element binding protein 3 like 2)
- TPI1 (triosephosphate isomerase 1)
- LIMA1 (LIM domain and actin binding 1)
- MAML2 (mastermind like transcriptional coactivator 2)
- EIF5 (eukaryotic translation initiation factor 5)
- ATRX (ATRX chromatin remodeler)
- MEF2C (myocyte enhancer factor 2C)
- CPNE1 (copine 1)
- BBS9 (Bardet-Biedl syndrome 9)
- PTPRK (protein tyrosine phosphatase receptor type K)
- MPP2 (MAGUK p55 scaffold protein 2)
- ANO6 (anoctamin 6)
- SORL1 (sortilin related receptor 1)
- BNIP3L (BCL2 interacting protein 3 like)
- MUC13 (mucin 13, cell surface associated)
- PIK3R3 (phosphoinositide-3-kinase regulatory subunit 3)
- JARID2 (jumonji and AT-rich interaction domain containing 2)
- MARCHF3 (membrane associated ring-CH-type finger 3)
- GPHN (gephyrin)
- APLP2 (amyloid beta precursor like protein 2)

Decreased expression (100):
- TPT1 (tumor protein, translationally-controlled 1)
- HSP90B1 (heat shock protein 90 beta family member 1)
- CD55 (CD55 molecule (Cromer blood group))
- RPS6KA5 (ribosomal protein S6 kinase A5)
- THSD4 (thrombospondin type 1 domain containing 4)
- RPLP1 (ribosomal protein lateral stalk subunit P1)
- HSPA5 (heat shock protein family A (Hsp70) member 5)
- PDE4D (phosphodiesterase 4D)
- GPRC5A (G protein-coupled receptor class C group 5 member A)
- RPL34 (ribosomal protein L34)
- ANXA2 (annexin A2)
- FLNB (filamin B)
- LMO7 (LIM domain 7)
- IL1RAPL1 (interleukin 1 receptor accessory protein like 1)
- ITGA2 (integrin subunit alpha 2)
- RRBP1 (ribosome binding protein 1)
- SERPINB5 (serpin family B member 5)
- LRRFIP1 (LRR binding FLII interacting protein 1)
- GMDS (GDP-mannose 4,6-dehydratase)
- RPS6 (ribosomal protein S6)
- PTPRR (protein tyrosine phosphatase receptor type R)
- CANX (calnexin)
- DSPP (dentin sialophosphoprotein)
- FRMD5 (FERM domain containing 5)
- COG5 (component of oligomeric golgi complex 5)
- RPL4 (ribosomal protein L4)
- AHNAK (AHNAK nucleoprotein)
- RPS24 (ribosomal protein S24)
- AOPEP (aminopeptidase O (putative))
- PTMA (prothymosin alpha)
- SVIL (supervillin)
- NPSR1 (neuropeptide S receptor 1)
- MSI2 (musashi RNA binding protein 2)
- JMJD1C (jumonji domain containing 1C)
- COBL (cordon-bleu WH2 repeat protein)
- SEMA4B (semaphorin 4B)
- GOLGA4 (golgin A4)
- DSG2 (desmoglein 2)
- CUX1 (cut like homeobox 1)
- AP3B1 (adaptor related protein complex 3 subunit beta 1)
- TAS2R14 (taste 2 receptor member 14)
- PARP14 (poly(ADP-ribose) polymerase family member 14)
- RREB1 (ras responsive element binding protein 1)
- ACTN4 (actinin alpha 4)
- UBE2H (ubiquitin conjugating enzyme E2 H)
- ERO1A (endoplasmic reticulum oxidoreductase 1 alpha)
- LAMB3 (laminin subunit beta 3)
- CALU (calumenin)
- RPL38 (ribosomal protein L38)
- MCU (mitochondrial calcium uniporter)
- PDIA3 (protein disulfide isomerase family A member 3)
- PPP2R2A (protein phosphatase 2 regulatory subunit Balpha)
- DENND1A (DENN domain containing 1A)
- TJP1 (tight junction protein 1)
- IGF1R (insulin like growth factor 1 receptor)
- XAF1 (XIAP associated factor 1)
- IQGAP1 (IQ motif containing GTPase activating protein 1)
- RPS21 (ribosomal protein S21)
- CEACAM6 (CEA cell adhesion molecule 6)
- CEACAM5 (CEA cell adhesion molecule 5)
- UBE2E2 (ubiquitin conjugating enzyme E2 E2)
- RABGEF1 (RAB guanine nucleotide exchange factor 1)
- WWC1 (WW and C2 domain containing 1)
- PERP (p53 apoptosis effector related to PMP22)
- OSBPL3 (oxysterol binding protein like 3)
- LGR5 (leucine rich repeat containing G protein-coupled receptor 5)
- RPL26 (ribosomal protein L26)
- FAF1 (Fas associated factor 1)
- FERMT1 (FERM domain containing kindlin 1)
- DSG3 (desmoglein 3)
- FUS (FUS DNA/RNA binding protein)
- TSPAN8 (tetraspanin 8)
- KLF5 (KLF transcription factor 5)
- EZR (ezrin)
- RAB1A (RAB1A, member RAS oncogene family)
- BIRC6 (baculoviral IAP repeat containing 6)
- TBL1X (transducin beta like 1 X-linked)
- CCND1 (cyclin D1)
- ESYT2 (extended synaptotagmin 2)
- PRSS3 (serine protease 3)
- RPL35A (ribosomal protein L35a)
- RPS27A (ribosomal protein S27a)
- SLC7A11 (solute carrier family 7 member 11)
- BACE2 (beta-secretase 2)
- PATJ (PATJ crumbs cell polarity complex component)
- YWHAZ (tyrosine 3-monooxygenase/tryptophan 5-monooxygenase activation protein zeta)
- RPS8 (ribosomal protein S8)
- TCF12 (transcription factor 12)
- TAF1D (TATA-box binding protein associated factor, RNA polymerase I subunit D)
- FOXO1 (forkhead box O1)
- WARS1 (tryptophanyl-tRNA synthetase 1)
- HPGD (15-hydroxyprostaglandin dehydrogenase)
- EPCAM (epithelial cell adhesion molecule)
- FOXO3 (forkhead box O3)
- MARCHF6 (membrane associated ring-CH-type finger 6)
- STAT1 (signal transducer and activator of transcription 1)
- RPS29 (ribosomal protein S29)
- DDX17 (DEAD-box helicase 17)
- FER (FER tyrosine kinase)
- RPL37A (ribosomal protein L37a)
